# CPC006 MCF7 24H-BRD-A41451487-160.0

Organism: Homo sapiens
Source: Enrichr library LINCS L1000 Chem Pert
Set type: genes differentially expressed after treatment with a drug or compound
Resource: https://clue.io/

Up-regulated or higher (26):
ABCC6 ADH5 AOX1 ASRGL1 BNC2 BTF3P11 C2CD5 CBLL1 CDH3 CDHR1 DICER1 DNMT3L DRD2 GNL3L HESX1 ITGAE MAIP1 MYC PLXDC1 PNOC RIMS2 SNCA SRCAP STK10 USP14
ZNF821

Down-regulated or lower (11):
- ADGRE3 (adhesion G protein-coupled receptor E3)
- ARL1 (ARF like GTPase 1)
- ATP6V1D (ATPase H+ transporting V1 subunit D)
- CADM4 (cell adhesion molecule 4)
- CD86 (CD86 molecule)
- CDC16 (cell division cycle 16)
- CPNE3 (copine 3)
- DDX28 (DEAD-box helicase 28)
- DTX2 (deltex E3 ubiquitin ligase 2)
- EMC9 (ER membrane protein complex subunit 9)
- GUCY1A2 (guanylate cyclase 1 soluble subunit alpha 2)
